Gene list: LJP006 HEPG2 24H-HG-5-88-01-10
Species: Homo sapiens
Database: Enrichr library LINCS L1000 Chem Pert
Set type: genes differentially expressed after treatment with a drug or compound
Resource: https://clue.io/

Up-regulated or higher (47):
- SCGB2A1 (secretoglobin family 2A member 1)
- BBOX1 (gamma-butyrobetaine hydroxylase 1)
- CLDN10 (claudin 10)
- PLPP3 (phospholipid phosphatase 3)
- SPRR1A (small proline rich protein 1A)
- FGFR3 (fibroblast growth factor receptor 3)
- SNAP25 (synaptosome associated protein 25)
- DEFB1 (defensin beta 1)
- SPP1 (secreted phosphoprotein 1)
- ERBB3 (erb-b2 receptor tyrosine kinase 3)
- ASRGL1 (asparaginase and isoaspartyl peptidase 1)
- S100A9 (S100 calcium binding protein A9)
- AQP3 (aquaporin 3 (Gill blood group))
- EFHD1 (EF-hand domain family member D1)
- TSKU (tsukushi, small leucine rich proteoglycan)
- SLC7A11 (solute carrier family 7 member 11)
- CXCL14 (C-X-C motif chemokine ligand 14)
- EMX2 (empty spiracles homeobox 2)
- TNFSF10 (TNF superfamily member 10)
- ARAP2 (ArfGAP with RhoGAP domain, ankyrin repeat and PH domain 2)
- HPGD (15-hydroxyprostaglandin dehydrogenase)
- ACBD3 (acyl-CoA binding domain containing 3)
- KYNU (kynureninase)
- CLU (clusterin)
- MBP (myelin basic protein)
- PSAT1 (phosphoserine aminotransferase 1)
- LOX (lysyl oxidase)
- FAM107A (family with sequence similarity 107 member A)
- LIMCH1 (LIM and calponin homology domains 1)
- NELL2 (neural EGFL like 2)
- PTGS1 (prostaglandin-endoperoxide synthase 1)
- CFB (complement factor B)
- CLEC2B (C-type lectin domain family 2 member B)
- S100A7 (S100 calcium binding protein A7)
- KMO (kynurenine 3-monooxygenase)
- C1orf115 (chromosome 1 open reading frame 115)
- DEGS1 (delta 4-desaturase, sphingolipid 1)
- VAT1 (vesicle amine transport 1)
- PROM1 (prominin 1)
- ANXA4 (annexin A4)
- HERC5 (HECT and RLD domain containing E3 ubiquitin protein ligase 5)
- SPRY2 (sprouty RTK signaling antagonist 2)
- DAPK1 (death associated protein kinase 1)
- WFDC1 (WAP four-disulfide core domain 1)
- BDH1 (3-hydroxybutyrate dehydrogenase 1)
- PDZK1IP1 (PDZK1 interacting protein 1)
- GPX3 (glutathione peroxidase 3)

Down-regulated or lower (33):
VCAN, POSTN, DPYSL3, TLE4, CXCL3, DHRS2, MGP, TFF1, TAGLN, IER3, MMP9, SERPINE2, CCND2, SPARC, GRWD1, AKAP12, INHBA, CCNE2, TNFRSF21, AREG, SERPINE1, RRM2, ODC1, MICAL2, CRABP1,
TUBB6, EIF5A, BUB1B, PHLDA1, H2BC8, ALDH1A3, IGFBP5, UBE2S
